# rifabutin

Organism: Homo sapiens
Source: DSigDB
Evidence: expression signature from Connectivity Map microarrays

Down in MCF7 cells (111):
- AKAP8 (A-kinase anchoring protein 8)
- ARAF (A-Raf proto-oncogene, serine/threonine kinase)
- ARFGAP2 (ARF GTPase activating protein 2)
- ARHGEF16 (Rho guanine nucleotide exchange factor 16)
- ARID1A (AT-rich interaction domain 1A)
- ASPSCR1 (ASPSCR1 tether for SLC2A4, UBX domain containing)
- ATF5 (activating transcription factor 5)
- BRINP3 (BMP/retinoic acid inducible neural specific 3)
- CBFA2T3 (CBFA2/RUNX1 partner transcriptional co-repressor 3)
- CCND1 (cyclin D1)
- CDK10 (cyclin dependent kinase 10)
- CDT1 (chromatin licensing and DNA replication factor 1)
- COQ7 (coenzyme Q7, hydroxylase)
- CXCL12 (C-X-C motif chemokine ligand 12)
- DIDO1 (death inducer-obliterator 1)
- DKC1 (dyskerin pseudouridine synthase 1)
- DNAJB12 (DnaJ heat shock protein family (Hsp40) member B12)
- DPH1 (diphthamide biosynthesis 1)
- DUSP3 (dual specificity phosphatase 3)
- ECPAS (Ecm29 proteasome adaptor and scaffold)
- EIF4A1 (eukaryotic translation initiation factor 4A1)
- EPS8L1 (EPS8 signaling adaptor L1)
- ESR1 (estrogen receptor 1)
- FAM30A (family with sequence similarity 30 member A)
- FJX1 (four-jointed box kinase 1)
- FMC1-LUC7L2 (FMC1-LUC7L2 readthrough)
- GTF2I (general transcription factor IIi)
- HIRIP3 (HIRA interacting protein 3)
- JADE2 (jade family PHD finger 2)
- KAT2A (lysine acetyltransferase 2A)
- KAT5 (lysine acetyltransferase 5)
- KAT6B (lysine acetyltransferase 6B)
- KCTD15 (potassium channel tetramerization domain containing 15)
- KEAP1 (kelch like ECH associated protein 1)
- LANCL2 (LanC like glutathione S-transferase 2)
- LARP1 (La ribonucleoprotein 1, translational regulator)
- LINC00273 (long independently transcribed non-coding RNA 273)
- LOC101060521
- LPAR2 (lysophosphatidic acid receptor 2)
- LRRC41 (leucine rich repeat containing 41)
- LTBR (lymphotoxin beta receptor)
- LUC7L2 (LUC7 like 2, pre-mRNA splicing factor)
- LY6G5C (lymphocyte antigen 6 family member G5C)
- MBD3 (methyl-CpG binding domain protein 3)
- MCM9 (minichromosome maintenance 9 homologous recombination repair factor)
- MEPCE (methylphosphate capping enzyme)
- METTL1 (methyltransferase 1, tRNA methylguanosine)
- MIR664B (microRNA 664b)
- MLST8 (MTOR associated protein MLST8)
- MRPS18B (mitochondrial ribosomal protein S18B)
- MTARC1 (mitochondrial amidoxime reducing component 1)
- MTMR1 (myotubularin related protein 1)
- NFIC (nuclear factor I C)
- NFKB1 (nuclear factor kappa B subunit 1)
- NFYC (nuclear transcription factor Y subunit gamma)
- NPRL3 (NPR3 like, GATOR1 complex subunit)
- NRP1 (neuropilin 1)
- NSMAF (neutral sphingomyelinase activation associated factor)
- OPA3 (outer mitochondrial membrane lipid metabolism regulator OPA3)
- OVCA2 (OVCA2 serine hydrolase domain containing)
- PATZ1 (POZ/BTB and AT hook containing zinc finger 1)
- PCNT (pericentrin)
- PER2 (period circadian regulator 2)
- PHF2 (PHD finger protein 2)
- PIGO (phosphatidylinositol glycan anchor biosynthesis class O)
- PISD (phosphatidylserine decarboxylase)
- POLR3E (RNA polymerase III subunit E)
- PRDM10 (PR/SET domain 10)
- RBM23 (RNA binding motif protein 23)
- RCC1 (regulator of chromosome condensation 1)
- RCC1L (RCC1 like)
- RET (ret proto-oncogene)
- RIPK1 (receptor interacting serine/threonine kinase 1)
- RPL10 (ribosomal protein L10)
- SARS2 (seryl-tRNA synthetase 2, mitochondrial)
- SEPHS1 (selenophosphate synthetase 1)
- SGSH (N-sulfoglucosamine sulfohydrolase)
- SLC19A1 (solute carrier family 19 member 1)
- SMAD1 (SMAD family member 1)
- SMARCB1 (SWI/SNF related BAF chromatin remodeling complex subunit B1)
- SMG5 (SMG5 nonsense mediated mRNA decay factor)
- SMG9 (SMG9 nonsense mediated mRNA decay factor)
- SMYD5 (SMYD family member 5)
- SNORA48 (small nucleolar RNA, H/ACA box 48)
- SNORA56 (small nucleolar RNA, H/ACA box 56)
- SNORA67 (small nucleolar RNA, H/ACA box 67)
- SNORA70 (small nucleolar RNA, H/ACA box 70)
- SNORD10 (small nucleolar RNA, C/D box 10)
- SPDEF (SAM pointed domain containing ETS transcription factor)
- SRRM2 (serine/arginine repetitive matrix 2)
- SRSF6 (serine and arginine rich splicing factor 6)
- STAG1 (STAG1 cohesin complex component)
- STC2 (stanniocalcin 2)
- TAF6L (TATA-box binding protein associated factor 6 like)
- THG1L (tRNA-histidine guanylyltransferase 1 like)
- THOC6 (THO complex subunit 6)
- TMED1 (transmembrane p24 trafficking protein 1)
- TMEM222 (transmembrane protein 222)
- TMEM39B (transmembrane protein 39B)
- TRIB3 (tribbles pseudokinase 3)
- TRIP6 (thyroid hormone receptor interactor 6)
- UBTF (upstream binding transcription factor)
- UBXN8 (UBX domain protein 8)
- USE1 (unconventional SNARE in the ER 1)
- UTP20 (UTP20 small subunit processome component)
- WARS2 (tryptophanyl tRNA synthetase 2, mitochondrial)
- WDR4 (WDR4 tRNA N7-guanosine methyltransferase non-catalytic subunit)
- WDR74 (WD repeat domain 74)
- YJU2 (YJU2 splicing factor homolog)
- ZBTB1 (zinc finger and BTB domain containing 1)
- ZNF692 (zinc finger protein 692)

Up in MCF7 cells (267):
AAMDC, ABHD3, ABHD6, ACSF2, ADD3, ADM, AGTPBP1, AHNAK2, AKAP12, ALCAM, ALDOC, ANG, ANXA1, APAF1, APLP1, ARG2, ARL4C, ARMCX2, B4GALT5, BACE1, BBOF1, BEX4, BMERB1, BMP7, BNIP3L,
BPGM, BTG3, BTN2A2, C14orf132, C1GALT1, CAPRIN2, CAVIN1, CCDC28A, CCDC68, CCNG2, CD302, CDKN1C, CEP104, CEP112, CEP70, CERK, CHST11, CHST7, CLGN, CLMN, CORO1A, CPM, CRY1, CSRP2, CXADR,
CXCR4, CYLD, CYP1A1, CYP26B1, CYP27B1, DEGS1, DHRS2, DIPK1A, DIXDC1, DLX2, DNAJB4, DNAJC12, DNAJC6, DPYSL4, DSE, EAF2, ECI2, EFNA3, EFNB3, ELK3, ELOVL4, EMP1, ENO2, ENPP4, EPOR,
ETV5, EVI5, EXTL2, F2RL1, FADS3, FAM114A1, FAM184A, FHL1, FKBP1B, FN1, FSCN1, FYN, GABARAPL1, GABARAPL3, GATA6, GCA, GJA1, GLCE, GLRX, GLS, GMPR, GPC4, GPR137B, GPR37, GPRC5B,
GRAMD1C, GRB10, GRK5, GSDMB, H1-0, HBA1, HBA2, HECA, HEY1, HMGN5, HOXA1, HSD17B11, HSPA2, ID3, JAG1, JAKMIP2, KAT2B, KCNS3, KIAA0513, KIF5C, KIFAP3, LARP6, LHX2, LIMA1, LIMCH1,
LOC728392, LRRC49, LY75-CD302, LYST, MAN1A1, MAN1C1, MAP1B, MAPRE2, MARCHF3, MARK4, MATCAP2, MBNL2, MIR612, MITF, MLF1, MLLT11, MMD, MPP2, MSANTD3-TMEFF1, MTSS1, MVP, MXI1, MXRA7, NAB1, NEAT1,
NEK1, NES, NFE2L3, NME5, NME7, NPL, NR4A3, NRTN, NUP62CL, NXN, OASL, OPTN, OTULINL, PADI3, PAIP2B, PDGFC, PDP1, PELI1, PEX3, PIK3CD, PKIA, PLAGL1, PLPP1, PPM1E, PRKACB,
PROCR, PRPH, PTCH1, PTGES, RAB11FIP5, RAB29, RAB8B, RAI2, RASA4, RASA4B, RASGRP2, RCBTB1, REEP1, RETREG1, RGCC, RGL1, RHOQ, RIGI, RIMS3, RLN2, RNASE4, RNFT1, RPS6KA5, RRAGD, RTN2,
RUNDC3B, SALL2, SAT1, SCAPER, SDC2, SEC14L1, SEL1L2, SELENOP, SEPTIN10, SEPTIN6, SERPINB5, SERPINB9, SERPINE2, SERPINI1, SFXN3, SH3GL3, SHFL, SIRT4, SLC1A1, SLC26A2, SLCO4C1, SMIM8, SOAT1, SP110, SPTSSA,
SRPX, SSBP2, ST3GAL5, STAT4, STON1, STX2, STXBP1, STYK1, SWAP70, SYBU, SYNE3, SYNGR3, TBC1D3P1-DHX40P1, TMEFF1, TMEM45A, TMOD2, TMSB15A, TMSB15B, TMT1A, TPST2, TRAPPC2, TRIM2, TSPAN5, TTC33, TTC9,
TUBA4A, TUBB2A, UBE2L6, ULBP2, VWA5A, WDR19, WIPI1, WLS, WWTR1, ZBTB18, ZCCHC24, ZDHHC11, ZDHHC11B, ZNF204P, ZNF217, ZNF365, ZNF571

Down in PC3 cells (86):
- AKAP8 (A-kinase anchoring protein 8)
- BCAR3 (BCAR3 adaptor protein, NSP family member)
- BCL7A (BAF chromatin remodeling complex subunit BCL7A)
- CASD1 (CAS1 domain sialic acid O acetyltransferase 1)
- COIL (coilin)
- COMMD10 (COMM domain containing 10)
- COQ7 (coenzyme Q7, hydroxylase)
- CYP20A1 (cytochrome P450 family 20 subfamily A member 1)
- CYTH2 (cytohesin 2)
- DCAF15 (DDB1 and CUL4 associated factor 15)
- DNAJB12 (DnaJ heat shock protein family (Hsp40) member B12)
- DOLPP1 (dolichyldiphosphatase 1)
- EPB41L3 (erythrocyte membrane protein band 4.1 like 3)
- FMC1-LUC7L2 (FMC1-LUC7L2 readthrough)
- FST (follistatin)
- GABPA (GA binding protein transcription factor subunit alpha)
- GPER1 (G protein-coupled estrogen receptor 1)
- HAS2 (hyaluronan synthase 2)
- HIPK2 (homeodomain interacting protein kinase 2)
- HMGA2 (high mobility group AT-hook 2)
- INHBB (inhibin subunit beta B)
- INTS14 (integrator complex subunit 14)
- JADE2 (jade family PHD finger 2)
- KAT5 (lysine acetyltransferase 5)
- KAT6B (lysine acetyltransferase 6B)
- KAT7 (lysine acetyltransferase 7)
- KEAP1 (kelch like ECH associated protein 1)
- KMT5B (lysine methyltransferase 5B)
- LANCL2 (LanC like glutathione S-transferase 2)
- LARP7 (La ribonucleoprotein 7, transcriptional regulator)
- LHX2 (LIM homeobox 2)
- LMNB1 (lamin B1)
- LPAR1 (lysophosphatidic acid receptor 1)
- LPAR2 (lysophosphatidic acid receptor 2)
- LRRC41 (leucine rich repeat containing 41)
- LUC7L2 (LUC7 like 2, pre-mRNA splicing factor)
- MED24 (mediator complex subunit 24)
- MEPCE (methylphosphate capping enzyme)
- NFYC (nuclear transcription factor Y subunit gamma)
- NME6 (NME/NM23 nucleoside diphosphate kinase 6)
- NMI (N-myc and STAT interactor)
- NNMT (nicotinamide N-methyltransferase)
- NOL3 (nucleolar protein 3)
- NRP1 (neuropilin 1)
- PAGR1 (PAXIP1 associated glutamate rich protein 1)
- PEF1 (penta-EF-hand domain containing 1)
- PKNOX1 (PBX/knotted 1 homeobox 1)
- PLK1 (polo like kinase 1)
- PLPP3 (phospholipid phosphatase 3)
- PRDM10 (PR/SET domain 10)
- PTPN9 (protein tyrosine phosphatase non-receptor type 9)
- PUF60 (poly(U) binding splicing factor 60)
- RABEP2 (rabaptin, RAB GTPase binding effector protein 2)
- RBM23 (RNA binding motif protein 23)
- RBM4B (RNA binding motif protein 4B)
- RCC1 (regulator of chromosome condensation 1)
- RCC1L (RCC1 like)
- RIN2 (Ras and Rab interactor 2)
- SCO2 (synthesis of cytochrome C oxidase 2)
- SENP6 (SUMO specific peptidase 6)
- SEPHS1 (selenophosphate synthetase 1)
- SERPINH1 (serpin family H member 1)
- SETD1B (SET domain containing 1B, histone lysine methyltransferase)
- SIM2 (SIM bHLH transcription factor 2)
- SMAGP (small cell adhesion glycoprotein)
- SMARCB1 (SWI/SNF related BAF chromatin remodeling complex subunit B1)
- SMYD5 (SMYD family member 5)
- SRRM2 (serine/arginine repetitive matrix 2)
- STAG1 (STAG1 cohesin complex component)
- SUV39H1 (SUV39H1 histone lysine methyltransferase)
- SYDE1 (synapse defective Rho GTPase activating protein 1)
- TARBP2 (TARBP2 subunit of RISC loading complex)
- TGFB1I1 (transforming growth factor beta 1 induced transcript 1)
- TIMELESS (timeless circadian regulator)
- TLCD3A (TLC domain containing 3A)
- TMED1 (transmembrane p24 trafficking protein 1)
- TMEM87A (transmembrane protein 87A)
- TRIP6 (thyroid hormone receptor interactor 6)
- TUBGCP3 (tubulin gamma complex component 3)
- VEGFC (vascular endothelial growth factor C)
- WDR6 (WD repeat domain 6)
- WDR74 (WD repeat domain 74)
- WT1 (WT1 transcription factor)
- ZBTB1 (zinc finger and BTB domain containing 1)
- ZNF532 (zinc finger protein 532)
- ZNF804A (zinc finger protein 804A)

Up in PC3 cells (151):
ABCG1 ACSL1 AKR1C1 ANG ANOS1 ARG2 ARHGAP26 ASMTL ATG4A ATP7A BAMBI BDNF BIRC3 BMERB1 BTG3 C1orf116 CCDC68 CCN2 CCND3 CDC42EP3 CDKN1A CDKN2D CDS1 CEP68 CHN2
CHST2 CLDN1 COBL CORO1A CPM CSRP2 CTH CXADR CXCR4 CYFIP2 DAB2 DIPK1A DNAJC12 DNAJC6 DUSP10 DYRK2 ELL3 ELOVL4 ENTPD3 EPHA4 EPHB2 EXTL2 FABP4 FKBP14 FLRT3
FOXO1 FYN GABARAPL1 GABARAPL3 GEM GFPT2 GLS GMCL1 GMPR GNAI1 GPRC5B GRK5 GUCY1B1 HEG1 HIP1R HOXA1 IFIT1 IL1RAP IRF6 IRS2 ISL1 KCNJ2 KIF5C KRAS LGR4
LIMA1 LMCD1 LOC728392 LRRC1 LRRC49 LYST MAPRE2 MARCHF3 MATCAP2 MCTP1 MERTK MICA MICB MITF MLF1 MLLT3 MMD MMP16 MRPS31P5 MTSS1 MXI1 MYBL1 MYH10 NBEA NEDD4L
NFKBIE NR3C2 NXN OPTN PALLD PCDH7 PDGFRA PDLIM5 PDP1 PLA2G4A PLPPR4 PLSCR4 PPL PRPH PSMB9 RAI2 RETREG1 RGCC RGL1 RGS17 RGS4 RIMS3 RNF24 SATB1 SERPINI1
SH3GL3 SHROOM2 SLC30A1 SLC31A2 SNAPC1 ST3GAL5 STC1 STOM STON1 STXBP1 STYK1 SYBU SYNE3 SYT1 TAGLN3 TAOK3 TGFBR3 THSD1 TMEM47 TNIK TPST2 TUFT1 UGCG VCAN ZNF204P
ZNF277
